Gene set: LJP005 MCF10A 3H-torin-2-1.11
Species: Homo sapiens
Database: Enrichr library LINCS L1000 Chem Pert
Set type: genes differentially expressed after treatment with a drug or compound
Resource: https://clue.io/

Up-regulated or higher (73):
ACSL1, ADGRG6, ADH1B, AKR1C1, APOD, ARID4B, AZGP1, BASP1, CBLB, CCNG2, CD38, CFD, CITED2, COLEC12, CXCR4, CYFIP2, DEPP1, EFNA1, FBLN1, FGG, FHL1, FOXO3, GADD45A, GADD45B, GAS1,
GATA3, GNG11, GPX3, GRAMD1C, GULP1, H2BC8, HBP1, HLA-DQA1, HNRNPA1, KDM3A, KHDC4, KLHL24, KRT15, MAN1A1, MDFIC, MGLL, NUPR1, OGA, PDCD4, PDK4, PIK3IP1, PLIN1, PNRC1, PRG2, RARRES1,
RNASE4, RSRP1, SAT1, SERPINA3, SERPINF1, SFRP1, SFTPA2, SLC1A1, SLC35F2, SNHG32, STAP2, STX1A, SYNE2, TFPI, TFPI2, TGFBR3, TM4SF1, TMT1A, TNFSF10, TSC22D3, TXNIP, VAV3, ZBTB16

Down-regulated or lower (68):
- EGR2 (early growth response 2)
- CHST11 (carbohydrate sulfotransferase 11)
- KRT16 (keratin 16)
- NRCAM (neuronal cell adhesion molecule)
- S100A7 (S100 calcium binding protein A7)
- SCG2 (secretogranin II)
- REG1A (regenerating family member 1 alpha)
- YTHDF1 (YTH N6-methyladenosine RNA binding protein F1)
- FOSL1 (FOS like 1, AP-1 transcription factor subunit)
- KRT6B (keratin 6B)
- TRAPPC3 (trafficking protein particle complex subunit 3)
- LY6D (lymphocyte antigen 6 family member D)
- PCP4 (Purkinje cell protein 4)
- SOX9 (SRY-box transcription factor 9)
- PI3 (peptidase inhibitor 3)
- IL13RA2 (interleukin 13 receptor subunit alpha 2)
- DKK1 (dickkopf Wnt signaling pathway inhibitor 1)
- KRT6A (keratin 6A)
- PCDH7 (protocadherin 7)
- SCGB2A1 (secretoglobin family 2A member 1)
- SPRR1A (small proline rich protein 1A)
- NIP7 (nucleolar pre-rRNA processing protein NIP7)
- KRT17 (keratin 17)
- SORL1 (sortilin related receptor 1)
- BAG2 (BAG cochaperone 2)
- PRPF4 (pre-mRNA splicing tri-snRNP complex factor PRPF4)
- CEACAM7 (CEA cell adhesion molecule 7)
- SPRR3 (small proline rich protein 3)
- SERINC5 (serine incorporator 5)
- HSPA1A (heat shock protein family A (Hsp70) member 1A)
- CCN3 (cellular communication network factor 3)
- RBP1 (retinol binding protein 1)
- CFI (complement factor I)
- CCND1 (cyclin D1)
- NAA15 (N-alpha-acetyltransferase 15, NatA auxiliary subunit)
- CDC25A (cell division cycle 25A)
- PHLDA1 (pleckstrin homology like domain family A member 1)
- FJX1 (four-jointed box kinase 1)
- SFN (stratifin)
- TACSTD2 (tumor associated calcium signal transducer 2)
- DKK3 (dickkopf Wnt signaling pathway inhibitor 3)
- MAP7 (microtubule associated protein 7)
- DUOX2 (dual oxidase 2)
- CSTA (cystatin A)
- MMP7 (matrix metallopeptidase 7)
- LCN2 (lipocalin 2)
- SPRR1B (small proline rich protein 1B)
- IL1B (interleukin 1 beta)
- SORD (sorbitol dehydrogenase)
- SPRR2B (small proline rich protein 2B)
- ATP1B1 (ATPase Na+/K+ transporting subunit beta 1)
- SERPINB3 (serpin family B member 3)
- LAPTM4B (lysosomal protein transmembrane 4 beta)
- HBEGF (heparin binding EGF like growth factor)
- MEIS1 (Meis homeobox 1)
- SLC7A11 (solute carrier family 7 member 11)
- S100A2 (S100 calcium binding protein A2)
- PPP1R3C (protein phosphatase 1 regulatory subunit 3C)
- HSPA8 (heat shock protein family A (Hsp70) member 8)
- CLDN10 (claudin 10)
- TMOD1 (tropomodulin 1)
- SDC1 (syndecan 1)
- SCG5 (secretogranin V)
- WT1 (WT1 transcription factor)
- JAG1 (jagged canonical Notch ligand 1)
- ACTN1 (actinin alpha 1)
- EREG (epiregulin)
- PODXL (podocalyxin like)
